Organism: Homo sapiens
Source: Harmonizome dataset NIBR DRUG-seq U2OS MoA Box Gene Expression Profiles
Set type: drug perturbation
Association: gene-drug perturbation associations by differential expression of gene following drug perturbation
Measurement: gene expression by RNA-seq

Increased expression (21):
CDPF1, NECTIN4, C11orf24, ID3, VAPA, TMSB10, RPS27L, RPL19, BEX2, SNRPD2, RPL41, RPS12, RPL31, RPS24, RPL34, RPLP2, ATP5IF1, RPL23, GLS2, INSL4, RPS27A

Decreased expression (15):
WNT11 SGF29 CAVIN1 KLHL42 RRBP1 SLC12A7 ADCY8 HSPA1A PDXK MYBL2 KIF2C AURKA ZNF282 MAGED1 ATP13A2

Set: BA-34-BQ43_10uM
Dose=10uM, Azd-1152hqpa, Aurora-C (ARK3) Kinase Inhibitors;Inhibitors of Signal Transduction Pathways;Aurora-B (ARK2) Kinase Inhibitors;Antimitotic Drugs targeting AURKC, AURKB (Novartis, 16007391)
Link: https://pubchem.ncbi.nlm.nih.gov/compound/16007391
